Organism: Homo sapiens
Source: Harmonizome dataset LINCS L1000 CMAP CRISPR Knockout Consensus Signatures
Set type: gene perturbation
Association: gene-gene associations by differential expression of gene A following perturbation of gene B
Measurement: gene expression by L1000 assay

Increased expression (250):
S100A9, KRT14, S100A8, CSTA, KRT5, SFN, TACSTD2, KRT23, GABRP, KRT17, KRT15, IL1RN, SCGB2A1, KRT6B, PERP, TRIM29, KRT6A, XIC, SPRR1B, LCN2, VTCN1, KRT16, FXYD3, S100A2, SPRR1A,
CALML3, KRT19, TNFSF10, SLPI, PKP1, EMP1, TM4SF1, DEFB1, CRABP2, SERPINB5, SCGB1D2, MMP7, VSNL1, KRT13, S100A12, FABP5, SPRR3, CHST15, ADIRF, SERPINB2, PI3, PPL, PELI1, KLK10, DSG3,
SPRR2B, LY6D, NFATC3, SERPINB3, MX1, SYT1, S100A7, CYP4B1, TXLNA, ALB, FIS1, DDX21, STC2, SERPINA1, FN1, PLK1, CHI3L1, FST, DSC2, FAIM, RGS4, MNDA, ACSL1, DNAJA3, JAG1,
NT5E, CD14, RHCG, PAPSS2, ANXA1, COG7, H1-2, CX3CR1, LYPD3, COX7A1, RIN2, CRISP3, TPPP3, TSPAN1, CYP1B1, ADO, DCTN3, SCGB2A2, ELF3, MPZL2, FGFBP1, MSMB, THBS1, TMEM45A, HOXC6,
H2BC5, FCGR2B, KLK11, H2AC6, ASXL2, TRIM22, PROM1, KLK7, TLR5, KCTD12, SCPEP1, LAD1, PALMD, BLNK, SOX9, CST6, S100A14, MYOF, PLBD1, CLDN10, RGCC, DOCK4, NXN, NMU, ZNF185,
NOTCH1, CTSK, PLCB1, DSP, DCN, CAVIN3, CES1, TP63, SLC6A14, ALOX5, NCF2, KLK6, HBD, IDH2, SPON2, C4BPA, COXFA4L2, IFI16, TBC1D2, CP, ANPEP, SERPINA5, CD9, SUSD4, STK39,
SDC1, TRAPPC6A, KLK5, TGFA, PLK2, JCHAIN, CRCT1, CFD, TYMP, KIF5B, HOXB6, CTSD, PPP1R3C, TSPAN14, CTSH, HOXB2, PTK2B, METTL9, SERPINF1, SERPINB4, ANXA9, SNCA, TDRD12, STK38, RHOD,
RND3, TMEM70, LRRC8B, CD53, G0S2, KLK8, TFAP2C, SDS, AHNAK, MUC16, APOB, UCHL1, MPC2, CFB, ASNS, SHB, GNA15, SLC25A4, GADD45A, RRS1, LMNA, PFN2, PDZK1IP1, SLC2A6, FUT1,
DUSP7, RTP4, C5AR1, NAV3, MAP4K5, GPX1, SERINC5, RIPK4, TNNT1, ATP2B2, CDC42EP3, KANK1, LSM5, IGFBP6, EPHA2, DDX3X, EPS8L1, PAPSS1, CYP1A1, MX2, RALA, AKAP9, PTPN3, COMT, IFIT3,
MUC5B, H2AC25, GPR87, KRAS, NPEPL1, MIA, EYA2, MDK, NREP, RAB11FIP1, CRNN, TNNI2, VNN1, SLC15A3, CRP, JUP, CRIM1, FPR1, LAMB3, GPX2, FSD1, RNF13, CIAO3, SORBS2, TTN

Decreased expression (250):
SPRED2, RNF167, MAP7, RPS4Y1, GNAS, EIF1AY, FBXO11, KDM5D, CHKB, IGFBP5, TFF1, SPARC, PIP5K1B, PBX1, HSPB1, PCSK1, MS4A1, FZD5, HS2ST1, DIRAS3, CNR1, TCIM, ABCC3, FABP7, AGR2,
SERPINE2, PFN1, ZBTB38, LXN, GPM6A, NUDT9, TSPAN13, SLC39A14, MEN1, PDE4D, GPD1L, MKNK2, SCG5, PITPNC1, RAD23B, SPARCL1, CCND2, LGALS3BP, TNIK, BLTP2, QPRT, LIG1, IQGAP2, METRN, TNFAIP3,
PRMT1, SEL1L3, ANXA6, FBLN5, PLVAP, NUCKS1, CREM, MXRA7, PDK3, PTCH1, CACNB2, NEBL, KANK2, SFTPB, TMEM255A, ACTB, RBPMS, ARPP19, RFC2, G6PD, KRT20, QDPR, ALDH1A2, BDH2, ATP6V1D,
GPA33, RNPS1, NFIC, SLC4A4, DENND2B, SPRY4, PRKD3, CYBRD1, ITGAE, LRP4, PCP4, GPC4, SERPINB6, CD81, CADM1, TKTL1, GNA11, TNC, MAT2A, PLA2G2A, SPOCK2, SORD, CDH17, SLC26A3, MAN1C1,
RFTN1, ITM2A, IL13RA2, SORL1, PARM1, MAP3K5, PRELID3B, ERAP2, NRN1, PON2, TRAF4, DNAJC12, BCHE, TYRP1, ESD, ALDH6A1, SLC75A1, SLC39A8, TAF15, LOXL1, GPR171, EFNB2, DLST, XPO7, GCH1,
COL15A1, TARP, CACNA1A, PIP4K2A, NME4, LINC00623, SYT11, DHRS11, STAT4, H2AX, NR2F1, MSX1, RCAN1, MEP1A, EAF2, CDH2, EDNRB, C1S, LGALS1, FABP1, ATP1B2, PDK4, FAM162A, EGR1, GNG12,
FCGBP, CXCL12, SPRY2, CAMK2N1, GRIA2, SLC2A5, KYNU, ARL6IP1, S100B, CAPZB, AQP1, STOM, DGKD, IPCEF1, RERE, ERLIN2, COL4A6, GALNT7, SRPX, NSMF, PLCG1, PCDH9, CPS1, DLK1, JAM2,
DNMT3B, HMGN5, PLOD2, HDDC2, SPRY1, CLN5, DTNA, PCK1, DDX3Y, GPRC5B, ALDOA, NKX2-1, IL6ST, PER1, ABCC4, GDF11, CTNNA2, TMEM38B, ARHGAP6, PRKACB, PRR5L, SEPTIN9, CD99, SLC2A4RG, HMBOX1,
TSPAN4, SRSF5, GFAP, CD8A, FOXF1, SIDT1, CTSW, KCNE4, B3GNT1, HS3ST3A1, SLC46A3, TP53, MFHAS1, PLP1, ERH, UNG, TACC3, GSTA1, BCL11B, MTARC2, NDNF, CD96, FANCI, NEDD9, RHOB,
MTMR11, VWF, TBC1D16, SI, CR2, ALDH9A1, C7, ITK, PRDX1, COQ2, GZMK, TCEAL2, SRRM2, CCNI, ACOX2, AKAP11, MARCKSL1, MYO5C, SLC27A2, FSTL1, PLAT, NLGN4X, POGLUT1, SMARCA1, TLE2

Set: RARB
retinoic acid receptor, beta. This gene encodes retinoic acid receptor beta, a member of the thyroid-steroid hormone receptor superfamily of nuclear transcriptional regulators. This receptor localizes to the cytoplasm and to subnuclear compartments. It binds retinoic acid, the biologically active form of vitamin A which mediates cellular signalling in embryonic morphogenesis, cell growth and differentiation. It is thought that this protein limits growth of many cell types by regulating gene expression. The gene was first identified in a hepatocellular carcinoma where it flanks a hepatitis B virus integration site. Alternate promoter usage and differential splicing result in multiple transcript variants. [provided by RefSeq, Mar 2014] (NCBI Entrez Gene Database, 5915)
Link: https://ncbi.nlm.nih.gov/gene/5915
